Organism: Rattus norvegicus
Source: Enrichr library Drug Perturbations from GEO
Set type: genes differentially expressed after treatment with a drug or compound
Resource: http://www.ncbi.nlm.nih.gov/geo/

Up-regulated or higher (225):
Aacs, Abcc2, Acat2, Acsl3, Acss2, Adh1c, Agt, Aldoc, Amigo1, Ampd3, Apol9a, Arpc1b, Atp6v0b, Atp6v1f, Bax, Bspry, Cacnb4, Cc2d1b, Cdkn3, Cds1, Cenpv, Clic1, Cln5, Cmpk2, Cnppd1,
Coprs, Coq8b, Coro1b, Csnk1g2, Csrp3, Cst3, Cstb, Ctsf, Cxcl10, Cxcr4, Cyp1a1, Cyp1a2, Cyp51, Dap, Ddit4, DDIT4L2, Dhcr24, Dhcr7, Dhx58, Dpysl2, Dtx3l, Dusp18, Dyrk3, Ebp, Echdc1,
Eepd1, Eif2ak2, Exd2, Fads1, Fads2, Fam111a, Fam89a, Fasn, Fbxw17, Fdft1, Fdps, Flcn, Frmd6, Fst, Gabarapl1, Gcat, Get3, Gnpda1, Gpnmb, Gpx2, Grn, Gsta5, Gstk1, Gstp1, Hamp,
HBA1, Hbb-b1, Herc6, Hes6, Hmgb2, Hmgcr, Hmgcs1, Homer3, Hsd17b7, Idi1, Ifi44, Ifi44l, Ifit1, Ifit3, Ifitm3, Igtp, Il1r2, Il6r, Insig1, Irf7, Irf9, Irgm, Irs2, Isg15, Itpkc,
Lamtor1, Leng1, Lgals3, Lgals3bp, Lipc, LOC100363662, LOC100366119, LOC100912383, Serpina3l, Rhou, Akap19, LOC690768, Lpcat1, Lpcat3, Lss, Ly6e, Ly96, Mcm6, Metrnl, Coxfa4l3, Ifgga2l1, Mgp, Msmo1, Pwwp3a, Mvd,
Mvk, Mx1, Mx2, Ninj1, Nop9, Npc2, Nqo1, Nsdhl, Nudt9, Oas1a, Oas1i, Oasl, Ogfr, Opn3, Orai3, Parp14, Parp9, Pcsk9, Pdp2, Pea15, Phf13, Phlda3, Pi4k2a, Pip4p1, Pla2g15,
Plin3, Pmvk, Ppp1r13b, FAM213A, Ptgfrn, Rab30, Rab32, Rbck1, Retreg2, Gstp3, Taf4b, Rhebl1, Rnf31, Ropn1l, Rpp25, Rragc, Rragd, Rsad2, RT1-A3, RT1-N1, RT1-N3, Rtp4, Rufy1, Sat2, Sc5d,
Scd, Secisbp2l, Serpina6, Sh2d4a, Sh3bp5l, Shroom2, Slc16a10, Slc16a6, Slc25a1, Slc25a33, Slc3a2, Slc5a6, Slc61a1, Slc6a9, Smad2, Snn, Soat1, Sptlc2, Sqle, Srebf1, Srsf5, Stard4, Stat1, Stat2, Stx3,
Sun2, Taf6l, Tatdn2, Tbcc, Tecpr1, Tecr, Tex264, Tlcd1, Tm7sf2, Tmem140, Tmem144, Tnfrsf1b, Tnk2, Tprg1l, Tsku, Txk, Txnrd3, Uap1l1, Usp18, Vegfb, Washc1, Wnt4, Ypel2, Zdhhc18, Zfyve26

Down-regulated or lower (375):
Aadac Aadat Aass Abca8a Abcb11 Abcb1a Abcb4 Abcc6 Acaa2 Acad10 Acad11 Acadm Acadvl Acat1 Acot1 Acot2 Acot4 Acox2 Acsm1 Acsm3 Acsm5 Acy3 Adi1 Adora2b Adss1
Adtrp Afmid Afp Agmat Agmo Agtr1a Agxt Agxt2 Akr1d1 Akr1e2 Akr7a2 Alcam Aldh1a1 Aldh6a1 Aldob Angptl4 Anks4b Anpep Aox1 Apob Apoc2 Apon Appl2 Aqp8 Aqp9
As3mt Asgr1 Aspa Azgp1 Baat Bbox1 Bhlha15 Bhmt Bhmt2 Bphl C1s C4bpb C5 C8a Cadps2 Calr Ca14 Ca5a Casp12 Casp4 Ccdc68 Ccn1 Ccs Cd1d1 Cd36
Cd59b Cdc50b Cemip Ces1d Ces1f Cfh Cgnl1 Cidec Cks1b Cldn1 Cldn2 Clic2 Cmbl Col4a5 Coq5 Coq8a Creld2 Crem Crym Cth Cxcl1 Cxcl2 Cyp26a1 Cyp2a1 Cyp2a2
Cyp2b2 Cyp2b3 Cyp2c11 Cyp2c23 Cyp2d1 Cyp2d3 Cyp2d4 Cyp2e1 Cyp2f4 Cyp3a18 Cyp3a23-3a1 Cyp3a9 Cyp4a1 Cyp4a3 Cyp4f1 Cyp4f4 Cyp8b1 Dao Ddah1 Decr1 Decr2 Dhrs3 Dmgdh Dock4 Dpyd
Dpys Dram2 Dusp5 Eci2 Ehhadh Enpp2 Enpp3 Ephx2 Esm1 Etfb Etl4 Eva1a Fabp12 Fabp7 Fam114a1 Fbp1 Fbxo9 Fgf21 Fggy Filip1l Fndc3b Foxp2 Ftcd G0s2 G6pc1
Gadd45a Galk1 Gamt Gas2 Gcdh Gcgr Gchfr Gckr Gda Gem Ggct Gjb2 Glyat Glyatl2 Gm2a Gnmt Golt1a Gpd1 Gpm6a Gprasp2 Grb14 Grem2 Gsta3 Gstm2 Gstm5
Gstt3 Gys2 Haao Hacl1 Hadh Hal Hao1 Hao2 Hbegf Hgd Hibch Hmgcs2 Hrg Hsd17b12 Hsd17b2 Hsd17b4 Hsd17b6 Hsd3b5 Hsp90b1 Hspa1a Hspa1b Hspa4l Hspa5 Hspb1 Hspb6
Hsph1 Hykk Idh2 Inhbe Insig2 Ireb2 Itpr1 Iyd Khk Klf10 Kng1 Kynu Lcat Palld Angptl8 Kyat3 LOC100363441 LOC100363863 LOC100910396 LOC103693493 C13h1orf116 LOC680687 Tcim Them7 Lox
Lrp1 Mab21l3 Mafb Mal2 Manf Maoa Maob Masp2 Mbl2 Mcee Mdh1 Mgst3 Miox Mipep Mlc1 Mllt11 Mmp19 Morc4 Mttp Mug1 Myh14 Mylk Ndrg2 Nipsnap1 Nnmt
Nnt Npas2 Nqo2 Nr1h4 Nr1i3 Nucb2 Nudt7 Nxpe4 Ociad2 Odf2l Ofd1 Omd Oplah Otc P2ry1 Palmd Paqr9 Pbsn Pc Pcdh18 Pdia4 Pdzk1 Pdzrn3 Pecr Pex11a
Phkb Phyh Pigr Pip4p2 Plcb1 Plin5 Pon3 Ppp1r3c Prelid2 Pxmp2 Pycr1 Pygl Qprt Rab38 Rab3d Rabgap1l Rapgef4 Rbp7 Rcan1 Rcan2 Rdh7 Reep6 C5h1orf210 C5l1 C8h11orf65
RGD1559600 Pdzph1 Sult6b2 Nbea Cfhr4 Rgn Rgs5 Rida Rint1 RT1-DMb Scara5 Scfd1 Sdf2l1 Sec11c Sec14l2 Sec16b Sec24d Sel1l Serpind1 Serpine1 Sh3bgrl Sirt3 Slc10a1 Slc10a2 Slc13a5
Slc22a1 Slc22a7 Slc25a20 Slc26a1 Slc27a2 Slc27a5 Slc30a1 Slc37a4 Slc45a3 Slc4a4 Slc50a1 Slc22a18 Slco1a1 SLCO1A2 Smpdl3a Sod2 Sorbs2 Ssr3 Sult1a1 Sult1b1 Sult2a6 Tbc1d24 Tbx15 Tcea3 Tfrc
Tkfc Tm4sf4 Tm6sf2 Tmem176a Tmem176b Tmsb10 Tpmt Trhde Trim2 Tspan7 Tspyl4 Tsr2 Ttc36 Uap1 Ugt2b Uox Upb1 Slc22a30 Vnn1 Vom2r45 Wfdc3 Zfp354a Zfp9 Giot1 Znf750

Gene set: 1-[3-(Trifluoromethyl)phenyl]piperazine 4296 rat GSE68785 sample 3688
Study: GSE68785
